BE-15-IE57_1uM
Homo sapiens, Harmonizome dataset NIBR DRUG-seq U2OS MoA Box Gene Expression Profiles

Dose=1uM, 2-(Butane-1-sulfinyl)-4-phenyl-6-(thiophen-2-yl)thieno(2,3-b)pyridin-3-amine, Prostaglandin-degrading enzyme 15-PGDH inhibitor;inhibitor of the prostaglandin-degrading enzyme 15-PGDH targeting HPGD (Novartis, 3337839)

Link: https://pubchem.ncbi.nlm.nih.gov/compound/3337839
Set type: drug perturbation
Association: gene-drug perturbation associations by differential expression of gene following drug perturbation
Measurement: gene expression by RNA-seq

Increased expression (2):
RNASEK, CDKN3
